Organism: Homo sapiens
Source: Enrichr library LINCS L1000 Chem Pert
Set type: genes differentially expressed after treatment with a drug or compound
Resource: https://clue.io/

Up-regulated or higher (42):
- AFF1 (ALF transcription elongation factor 1)
- APOOL (apolipoprotein O like)
- ARHGEF3 (Rho guanine nucleotide exchange factor 3)
- ATP5PF (ATP synthase peripheral stalk subunit F6)
- AVEN (apoptosis and caspase activation inhibitor)
- CD84 (CD84 molecule)
- CDH15 (cadherin 15)
- CEP68 (centrosomal protein 68)
- CEP72 (centrosomal protein 72)
- CLU (clusterin)
- CNOT8 (CCR4-NOT transcription complex subunit 8)
- CORO1A (coronin 1A)
- CTBP2 (C-terminal binding protein 2)
- DOCK6 (dedicator of cytokinesis 6)
- ENSA (endosulfine alpha)
- FPGS (folylpolyglutamate synthase)
- FYN (FYN proto-oncogene, Src family tyrosine kinase)
- GJB3 (gap junction protein beta 3)
- HBB (hemoglobin subunit beta)
- HNRNPA3 (heterogeneous nuclear ribonucleoprotein A3)
- HSPH1 (heat shock protein family H (Hsp110) member 1)
- HTR5A (5-hydroxytryptamine receptor 5A)
- IFI44L (interferon induced protein 44 like)
- IGHM (immunoglobulin heavy constant mu)
- IL13RA1 (interleukin 13 receptor subunit alpha 1)
- KIAA0753 (KIAA0753)
- MELK (maternal embryonic leucine zipper kinase)
- MIA2 (MIA SH3 domain ER export factor 2)
- NTRK2 (neurotrophic receptor tyrosine kinase 2)
- PDE4DIP (phosphodiesterase 4D interacting protein)
- PTK2B (protein tyrosine kinase 2 beta)
- RAB11B (RAB11B, member RAS oncogene family)
- REX1BD (required for excision 1-B domain containing)
- SLC27A3 (solute carrier family 27 member 3)
- ZNF783 (zinc finger protein 783)
- ZNF79 (zinc finger protein 79)
- ZNHIT2 (zinc finger HIT-type containing 2)
- ZNHIT6 (zinc finger HIT-type containing 6)
- ZSCAN2 (zinc finger and SCAN domain containing 2)
- ZSCAN5A (zinc finger and SCAN domain containing 5A)
- ZSWIM1 (zinc finger SWIM-type containing 1)
- ZWILCH (zwilch kinetochore protein)

Down-regulated or lower (36):
- ABLIM1 (actin binding LIM protein 1)
- ACRV1 (acrosomal vesicle protein 1)
- AGL (amylo-alpha-1,6-glucosidase and 4-alpha-glucanotransferase)
- AIF1 (allograft inflammatory factor 1)
- AKR1C1 (aldo-keto reductase family 1 member C1)
- API5 (apoptosis inhibitor 5)
- ATXN7L1 (ataxin 7 like 1)
- BCKDHB (branched chain keto acid dehydrogenase E1 subunit beta)
- BRAP (BRCA1 associated protein)
- CACNA1I (calcium voltage-gated channel subunit alpha1 I)
- CAPN9 (calpain 9)
- CAPNS1 (calpain small subunit 1)
- CAPRIN1 (cell cycle associated protein 1)
- CCDC181 (coiled-coil domain containing 181)
- CCKBR (cholecystokinin B receptor)
- COLGALT2 (collagen beta(1-O)galactosyltransferase 2)
- COPS7B (COP9 signalosome subunit 7B)
- CREBBP (CREB binding lysine acetyltransferase)
- CTRB2 (chymotrypsinogen B2)
- DKC1 (dyskerin pseudouridine synthase 1)
- DKFZP434A062 (uncharacterized LOC26102)
- DPF2 (double PHD fingers 2)
- DST (dystonin)
- DVL2 (dishevelled segment polarity protein 2)
- EID1 (EP300 interacting inhibitor of differentiation 1)
- EIF4EBP1 (eukaryotic translation initiation factor 4E binding protein 1)
- EPB41L1 (erythrocyte membrane protein band 4.1 like 1)
- EPHA3 (EPH receptor A3)
- GAL (galanin and GMAP prepropeptide)
- GNA15 (G protein subunit alpha 15)
- LEPR (leptin receptor)
- LLPH (LLP homolog, long-term synaptic facilitation factor)
- MTCL1 (microtubule crosslinking factor 1)
- PSME2 (proteasome activator subunit 2)
- RPP38 (ribonuclease P/MRP subunit p38)
- STK10 (serine/threonine kinase 10)

Gene set: CPC014 HCC515 6H-BRD-U73238814-10.0
